MPZ
Homo sapiens, Harmonizome dataset CM4AI KOLF21J CRISPRi Gene Perturbation Atlas

myelin protein zero. This gene encodes a major structural protein of peripheral myelin. Mutations in this gene result in the autosomal dominant form of Charcot-Marie-Tooth disease type 1 and other polyneuropathies. [provided by RefSeq, Apr 2010] (NCBI Entrez Gene Database, 4359)

Set type: gene perturbation
Association: gene-gene perturbation associations by differential expression of gene A following perturbation of gene B
Measurement: gene expression by RNA-seq

Increased expression (243):
SPATA9, OR5B2, GSTT2, C6orf163, PRSS41, HEPHL1, ADAT3, PDYN, CFHR4, ABCA13, GPR34, GRID2, GRIN1, MDFIC2, PDK4, BTG4, LRRC56, CIDEA, MEIS1, MSANTD1, OR52E6, NLRP10, SPDYE4, ADRB1, OR10A6,
LRRC14B, PTGER3, C8orf48, F7, UCP1, NEU4, ADH1A, PAX7, MS4A15, LRRC10B, CRIP1, C1QTNF9B, PRR29, FOLH1, TMIGD1, RNASE9, BTBD19, EN1, TPH1, AIPL1, TCEAL4, CPLX1, DLX4, TMEM89, SOWAHB,
NPIPA8, TREML1, NEURL3, PRDM12, LGALS4, F2, CDK8, CNTFR, DMP1, GGT5, KLHL30, FOXD4, RGS9BP, SNRPN, CPNE6, PRB1, MBD5, IL31RA, SCRT2, NHLRC1, GOLGA7B, C10orf67, ULBP3, CCR7, OR51B5,
OLAH, CACNG2, P2RY8, AKAP3, CLEC17A, DLK1, UGT2A1, TMEM176B, PRMT9, WNT9B, SLC35G5, SPATA22, SOX18, USP27X, NPPC, SIGLECL1, GJA3, TMPRSS11F, CD274, FGFBP1, TNFRSF13B, PNPLA1, FGD2, WDR87, SLC26A4,
SYNPO2L, APOH, MAP3K19, ALDH3B2, C22orf42, VARS2, MUC13, CLEC18C, KCNN4, DSC1, FAM90A12, SCML4, OR5H14, DPRX, GNA15, KCNK4, TMEM225B, ZSCAN4, KCNA6, LRTM2, ZNF541, CFAP299, RSPH10B2, ZCCHC12, P2RX6,
LHX3, LRRC25, MYADML2, PRRT1B, FAM240C, ETV3L, PRR20G, CLEC18B, TTC29, SMIM43, MINDY4B, B4GALNT1, PRDM9, CIBAR2, LHFPL7, MUC5AC, UTS2B, PRR35, ABCB1, NT5DC4, DMRT1, ITGAD, TIGIT, TSSK1B, ABCD2,
PRAP1, CD8A, TRPM2, TRPM5, CABCOCO1, NOS2, AQP1, CYP2C19, SQOR, NECTIN4, TMEM52B, IRX4, NLRP6, CLDN16, INPP5J, TEX38, SOX14, NNMT, MSLN, CHRM1, CHRM4, C9orf57, TBC1D28, IER5L, CIROP,
IFITM10, CFAP97D1, GSTT4, CMTM5, PAG1, STMND1, ZP1, POTEJ, AMER2, POU3F3, CARD9, ACKR3, REEP5, UBOX5, KGD4, SLC39A7, LEP, GRHL3, HTR1F, ADNP, EIF2S3, RFTN1, IFIT1B, SLC44A1, SSC5D,
NR2F6, H2BC11, PLXDC1, MOCS2, METTL2A, ESRRG, ITGAV, CRTC2, ARHGAP5, HLA-G, ITPKC, FXR2, ARHGAP17, SOCS7, MYBBP1A, UNC119, ADK, UACA, PPP1R26, GMPPA, GIGYF1, SRRM3, TPI1, OCLN, GNAS,
YES1, B4GALT2, PDXP, LPIN1, GATAD2B, ZKSCAN5, CDYL2, IFT140, ZNF569, PLEKHJ1, MFSD2B, TK2, GOSR2, RELA, PCSK7, COA8, STAP2, RELT

Decreased expression (111):
OCA2, SLC5A9, ZNF547, ZNF517, TTBK1, DNALI1, BCO2, ADGRG3, DNAAF19, HSP90B1, LOC105378220, IGSF22, ZNF48, CXCL2, HTR4, ARRDC2, COL15A1, PTK7, TRAF3IP3, PRDM16, ASGR2, CRYAA, SPMIP4, SLC10A4, PODNL1,
DPYS, SLC7A11, BTBD6, VN1R1, SIM1, FRK, FAM131C, AP3B2, ADGRB1, ZNF775, ARHGAP9, FOSL1, MAP1LC3C, RHOXF2, SIX3, NYAP2, SELENOH, PCDHGB7, THTPA, GRK7, TMEM138, CFAP47, CHRNA6, CCDC159, FIBIN,
ITGBL1, SVOP, FAT2, EVI2A, ZMYND10, NFKBIB, FITM1, MTX1, CCDC66, HIVEP3, RAB40C, TTC8, GHITM, RAP1B, CCDC38, ZNF69, PDE7A, DNM1L, HLA-DPB1, KLHL34, IL18, DNAJB5, AP2A2, TNRC18, NUP214,
WDR36, APELA, WNT9A, HAPLN2, LAGE3, SRGAP2C, LSMEM1, REXO2, CYCS, LAPTM4A, LDLRAD3, KIAA1586, FAM50B, C1QTNF3, SCUBE3, PCDHB16, SPMIP3, CAVIN3, RPS26, GMCL1, HAGH, PSMD1, NECTIN2, NANOG, MAPK6,
WDR37, C3orf52, AFMID, ZBTB3, WFS1, FIRRM, IL17RC, ZNF83, PRKAB2, RPL15, MFN1
